Organism: Homo sapiens
Source: Harmonizome dataset Tahoe Therapeutics Tahoe 100M Perturbation Atlas
Set type: drug perturbation
Association: gene-drug perturbation associations by differential expression of gene following drug perturbation
Measurement: gene expression by RNA-seq

Increased expression (100):
- VIM (vimentin)
- FN1 (fibronectin 1)
- MYH9 (myosin heavy chain 9)
- AKAP12 (A-kinase anchoring protein 12)
- COL6A1 (collagen type VI alpha 1 chain)
- INHBA (inhibin subunit beta A)
- COL6A3 (collagen type VI alpha 3 chain)
- SOD2 (superoxide dismutase 2)
- PITPNC1 (phosphatidylinositol transfer protein cytoplasmic 1)
- CDPF1 (cysteine rich DPF motif domain containing 1)
- HNRNPA1 (heterogeneous nuclear ribonucleoprotein A1)
- PPP1R15A (protein phosphatase 1 regulatory subunit 15A)
- FLNA (filamin A)
- JARID2 (jumonji and AT-rich interaction domain containing 2)
- FMNL2 (formin like 2)
- NAV2 (neuron navigator 2)
- KCNMA1 (potassium calcium-activated channel subfamily M alpha 1)
- CANX (calnexin)
- STC1 (stanniocalcin 1)
- FAM13A (family with sequence similarity 13 member A)
- BNIP3L (BCL2 interacting protein 3 like)
- HIVEP2 (HIVEP zinc finger 2)
- PALM2AKAP2 (PALM2 and AKAP2 fusion)
- DST (dystonin)
- HSP90AB1 (heat shock protein 90 alpha family class B member 1)
- SPAG9 (sperm associated antigen 9)
- SPTBN1 (spectrin beta, non-erythrocytic 1)
- SIPA1L3 (signal induced proliferation associated 1 like 3)
- APLP2 (amyloid beta precursor like protein 2)
- TRIO (trio Rho guanine nucleotide exchange factor)
- APP (amyloid beta precursor protein)
- PABPC1 (poly(A) binding protein cytoplasmic 1)
- EEF2 (eukaryotic translation elongation factor 2)
- AMPD3 (adenosine monophosphate deaminase 3)
- NPM1 (nucleophosmin 1)
- ETS1 (ETS proto-oncogene 1, transcription factor)
- ARHGAP21 (Rho GTPase activating protein 21)
- ADM (adrenomedullin)
- CRIM1 (cysteine rich transmembrane BMP regulator 1)
- HIPK2 (homeodomain interacting protein kinase 2)
- TNS1 (tensin 1)
- NFE2L1 (NFE2 like bZIP transcription factor 1)
- KCNE4 (potassium voltage-gated channel subfamily E regulatory subunit 4)
- MAP4K4 (mitogen-activated protein kinase kinase kinase kinase 4)
- SUCO (SUN domain containing ossification factor)
- MMAB (metabolism of cobalamin associated B)
- ZBTB38 (zinc finger and BTB domain containing 38)
- COPA (coat protein complex I subunit alpha)
- PLEC (plectin)
- CLEC11A (C-type lectin domain containing 11A)
- GOLGA4 (golgin A4)
- DSCAM (DS cell adhesion molecule)
- SEPTIN9 (septin 9)
- ITPR1 (inositol 1,4,5-trisphosphate receptor type 1)
- CTBP2 (C-terminal binding protein 2)
- G0S2 (G0/G1 switch 2)
- HNRNPU (heterogeneous nuclear ribonucleoprotein U)
- TNIP1 (TNFAIP3 interacting protein 1)
- DIP2C (DIP2 acetate--CoA ligase C (putative))
- VEGFA (vascular endothelial growth factor A)
- HSPA8 (heat shock protein family A (Hsp70) member 8)
- STC2 (stanniocalcin 2)
- CORO1C (coronin 1C)
- EIF4B (eukaryotic translation initiation factor 4B)
- BHLHE40 (basic helix-loop-helix family member e40)
- SERINC1 (serine incorporator 1)
- MSN (moesin)
- SUPT5H (SPT5 homolog, DSIF elongation factor subunit)
- ERO1A (endoplasmic reticulum oxidoreductase 1 alpha)
- CALU (calumenin)
- UBR5 (ubiquitin protein ligase E3 component n-recognin 5)
- FNIP1 (folliculin interacting protein 1)
- TPM3 (tropomyosin 3)
- EIF4G1 (eukaryotic translation initiation factor 4 gamma 1)
- FGFR1 (fibroblast growth factor receptor 1)
- SCD (stearoyl-CoA desaturase)
- ASAP1 (ArfGAP with SH3 domain, ankyrin repeat and PH domain 1)
- HELZ (helicase with zinc finger)
- ACIN1 (apoptotic chromatin condensation inducer 1)
- AHNAK (AHNAK nucleoprotein)
- DSPP (dentin sialophosphoprotein)
- SLC2A3 (solute carrier family 2 member 3)
- HDLBP (high density lipoprotein binding protein)
- MMP12 (matrix metallopeptidase 12)
- MCL1 (MCL1 apoptosis regulator, BCL2 family member)
- TRPC4 (transient receptor potential cation channel subfamily C member 4)
- DYNC1H1 (dynein cytoplasmic 1 heavy chain 1)
- HERC4 (HECT and RLD domain containing E3 ubiquitin protein ligase 4)
- HILPDA (hypoxia inducible lipid droplet associated)
- USP12 (ubiquitin specific peptidase 12)
- RNF145 (ring finger protein 145)
- SUPT6H (SPT6 homolog, histone chaperone and transcription elongation factor)
- ARHGAP22 (Rho GTPase activating protein 22)
- TMEM165 (transmembrane protein 165)
- MAP2K1 (mitogen-activated protein kinase kinase 1)
- COL6A2 (collagen type VI alpha 2 chain)
- PPP1R18 (protein phosphatase 1 regulatory subunit 18)
- P4HA2 (prolyl 4-hydroxylase subunit alpha 2)
- KIRREL1 (kirre like nephrin family adhesion molecule 1)
- DUSP10 (dual specificity phosphatase 10)

Decreased expression (100):
GAPDH, TMSB10, NALF1, COL1A1, FTL, MT2A, HLA-B, ACTG1, CD44, RPLP1, RPL35A, SPARC, TIMP1, TPT1, CALD1, EXT1, PAPPA, PDE4D, ADGRB3, B2M, PRKG1, MARCKS, HSPA5, ADAMTS6, RPS6,
POTEF, LOC112694756, RPL34, RPS19, EIF1, EGR1, COL1A2, OSMR, RPLP2, RPL37A, PFN1, MBD5, EGFR, MAML2, RPL32, RPS24, ROBO2, LOX, RPS13, RPL28, IER3, RPS8, CAV1, LGALS1, ZBTB20,
ADAMTS16, PDE3A, RTN4, RPL5, RPL23, TXNIP, S100A9, RPS29, BPTF, VMP1, ADAMTS12, ANKRD28, PHLDA1, HSP90B1, RPL12, IFITM3, DDX5, RPL35, ANXA2, PNRC1, RPS20, RPL9, RPS16, TGFBI, RPS25,
CCDC102B, RPL11, RPL8, FOXP1, HSP90AA1, RPS15, RPS21, VCL, RPL38, RPL30, H3-3B, NABP1, RPL27, FBN1, PRRX1, SASH1, CXCL8, GREM1, CYB5R3, ITGB1, COL5A3, VDAC1, RPL26, DPYD, BCAS3

Gene list: Crizotinib (hydrochloride)_hTERT-HPNE
Crizotinib (hydrochloride) perturbation in hTERT-HPNE cell line (Tahoe Therapeutics)
